Organism: Homo sapiens
Source: Enrichr library L1000 Kinase and GPCR Perturbations
Set type: genes differentially expressed after knockdown, knockout, mutation or overexpression of the named gene
Resource: https://clue.io/

Up-regulated or higher (300):
MYO7B CYP2J2 SPTBN5 HS3ST3B1 RAB9BP1 ADCY1 DKFZP547G183 TJP3 ZNF674 BPGM SERPINB3 EEA1 E2F2 ZNF394 ZFYVE16 SLC11A1 MYH6 GREB1L GPR75 QTMAN LTK B3GNT3 THAP9 NPY2R UBE2B
PDE4C PDHA1 ADAMTS8 RAVER2 PCDH11Y TNK2 TBC1D30 BTN2A3P SCN1B LAMA2 SLC6A7 ANKRD34C MAP4K3 RNF19A PTGIR MAP1LC3C TEX13B AKIRIN2-AS1 OR2S2 F2RL2 GLP1R NIT1 ZMAT3 NPHP1 EBI3
FAM120C SERTAD3 SEC24D CCDC121 UBA3 RARS1 TM2D1 TRIM10 DGCR6L PSTPIP2 PPP1R17 CLCA3P GPR21 ZNF81 KCTD17 NECAP1 CUX1 PRKCG ZC3H3 KRT8 SP140L CCZ1 C8orf44 RPL5 RPL9
RAB33B EDA KCNQ1 PPARGC1A LOC100131510 PSMA5 BPI CSRP3 RGP1 PDCL KIR3DX1 ZNF614 CROCC MBD1 ELL2 AFAP1 YWHAZ GPR137B PKD2 GLRA3 MOGAT2 DELE1 TBC1D29P NOX1 ACADL
INVS MAPK13 AAMDC SARDH DENND6B AKAP5 GABRA6 SPG7 COXFA4L2 SPTLC3 HNRNPA3P1 VPS8 GSC2 ESM1 RPL13 QTRT1 HTR7P1 PRUNE1 RAB6A TSPAN2 RUNX1T1 PPY2P COPS5 HOXA3 RAP2B
DMC1 EDN2 MYCNOS UBE2D1 DDO CTIF PHLPP2 GTF3C5 MAGEA11 RUNX1 LOC51145 NOS1 NANS PODNL1 NEIL1 C14orf93 ZNF214 SCAI ZNF783 PLEKHF2 OGT CHRNB4 AFF2 RAPGEF3 TIMM17A
TSPAN32 MAP1LC3B NBR2 SYT12 MCF2 ATG12 TNFRSF4 GPT GDF9 SELENOP LRRC19 NOTCH3 MGC4859 COG5 TRPM6 GPALPP1 RSF1 PNPLA4 EIF3K MYT1 GNAT2 ZCWPW1 STXBP3 MYOZ2 MUM1
H3C11 RARS2 ATP6V1C1 TRIO TUB AMBN NFKB2 DUX4L8 NPAP1 WNT1 LINC01565 OR2H1 TAS2R8 EPCIP FUT2 C10orf95 MASP2 CEP162 CMKLR2 IL12B ZNF507 CD28 ZNF343 TRADD ACSL6
RPL7 FAM20B NRG2 KRT33B CASQ1 IQCH CLN8 KRT35 ZNF205-AS1 HS6ST1 RASGRP2 PRKAG2 CHRM2 INPP5E PRO2012 COPS8 GLRX ZFAND1 ADRB2 NVL H1-1 RPL21 MYH1 ANXA2P3 CFAP68
COX5B HESX1 ZNF839 RPS14P3 SKI PSG11 PANK3 ACKR4 PGF ZC3H7B CLCN4 FAM224A PPP4R2 LPCAT4 PTH HK2 FZD9 RAC1 PARP3 HEATR6 GPR65 FRYL SSX3 MAP6D1 TBX5
PRKN TAGLN2 PFKFB2 DAPP1 RALGDS ARHGEF15 FAM13C IL5RA SNX7 DCAF13 LILRP2 RFX3 CACNA1S TGS1 MTRF1L TAF11 ZSCAN26 KIF3A SLC4A5 CDK7 MARCO TLE2 WNT2B ID2B TDRD3
SNX16 SURF1 ACSS3 TAL1 SPRR3 PHKA2 MRPS18C IMPG1 SLC6A5 FXR1 ZNF221 LLPH KHDC4 VENTX ACOX3 SLC6A11 MC1R ELAC2 PPP1R2 TMA7 IFNA16 KIAA0040 SLC37A1 HES2 GPR52

Down-regulated or lower (300):
HNRNPUL2, KDM4B, TTK, HDGF, CDK5R2, MRC2, DUOX1, AKR1C3, CLSTN1, CSNK1G2, ATP1A3, H4C6, POLD1, MECR, POLB, CYP20A1, POLR2L, PCBD1, ZNF574, DCT, MCM3, SMO, NCOA2, FZR1, OR7E156P,
CNGB3, LEFTY2, HMGN5, STAMBPL1, CYP2E1, HTR1D, EMC9, LYZL6, LOC100507284, RAD51, NIN, LSM5, ZBED5, MEST, TMEM248, DHX32, FOXM1, OBI1, GOT2, SIDT2, HPGD, MTRR, FAM149B1, HAND2-AS1, MEP1B,
PUF60, NNT, GFOD3P, CNR2, CADM4, SOCS3, MLYCD, A1CF, MAB21L2, SSTR1, HMGB1, SMC2, SPEN, TIMM10, KRT38, PEX5, ESPL1, HFE, STK24, PSMC3IP, UTRN, MEPCE, TRIP13, PROC, PCYT1B,
TRIB3, PCNA, EFNA5, SLC6A13, RCE1, FABP2, PTH1R, CD1C, VWA7, TRBC2, ASPHD1, CDC25B, RETREG3, IRAK1, RMI1, PRPF19, PTPRJ, ABCG5, CARHSP1, BARX2, NPC1L1, LMO1, COL18A1, GTF3C3, CT62,
ADAM10, NDE1, TPI1, RNF8, TMCO1, ZNF672, ARMC8, CDC20, KLF12, TTC23, CNNM3, ARRB1, PON3, CSTPP1, USP11, TLE4, FSHR, ATP1B1, CDCA8, ANP32A, CHST12, GFRA3, TBC1D15, TACC1, PPP2R5D,
ZNF79, CWF19L1, ADAM20, ZBTB14, FAABTP, H2AX, RBFA, SYNGR2, TXN2, MRPS14, BLVRA, ORMDL2, PSMC3, PIGV, GOLPH3, CYLC1, B3GAT3, LPCAT3, PLK4, GGCX, MAPK11, DCAF11, NECTIN2, PSEN2, AGPS,
LGALS4, PKDREJ, RPS24, SYNJ2, IRF7, MYH15, KIF5C, OTUD7B, SLC25A40, ZNF227, GPX1, TUBA3D, HCFC1, PKMYT1, CDK2AP1, CKAP5, ATP5F1A, SERPINH1, RXYLT1, ZNF207, SEC61A2, CYP2B6, CDR2L, SPINK1, HSPBP1,
ABHD17A, TENT4A, HS3ST1, SRC, GDF15, PARP1, CYP7B1, KAT8, CLTB, TMEM131L, POLR2E, PIWIL1, MMP11, CTCF, MARCHF7, RNPEPL1, PHF7, NFATC1, GTF3C2, ZWILCH, SPSB3, LRP1, RMND5B, KIAA0930, ATG4B,
KDM4D, AKAP11, HPS4, IRGC, SH3GL1, BEAN1, NUP160, B3GNT4, SYNJ2BP, CEP55, SLC2A2, RFX7, NAGA, SH3YL1, TOP3A, MKLN1, ABCA7, CRY2, FUT5, ZBTB32, EPHA1, UBA7, PKLR, MTOR, RFXAP,
SKP2, C3orf52, ZBTB48, FGF18, SHCBP1, TRIP12, MLEC, ID1, PARPBP, RAD51B, MADD, GSK3A, KIF22, CSRP1, SCMH1, EBP, PRKCA, TYMS, ABHD2, BCL2L10, ST8SIA2, GTF2A2, SRRM1, SRRD, LOC81691,
SMARCC2, SESN1, PYCR3, RCC1L, MRM2, FAT1, GPN2, PHKA1, ATP8A2, PPP3CA, MAPKAPK2, ITGA10, KRT32, SEC14L4, OR1A1, TPP1, MALL, ZNF292, ATG13, IL24, GALNT2, MAGEB4, RNF40, CHST3, CAVIN1,
C8A, POU3F2, TUBG1, KLHDC10, C2orf72, HMOX2, NIPBL, BIRC5, RAB3B, TRIM24, ARFGAP2, GUCA1B, ATP6V0A2, PHOX2B, TXNRD1, ZNF576, FAM168A, FPR3, GJB3, ATAD3A, STK11, SUCLG1, IFT56, CHAF1A, GINS1

Gene list: CFTR knockdown 96h A549
